Set: IGF1R DRUGINHIBITION MOUSE GSE14024 SAMPLE 1886
Species: Mus musculus
Database: KEA3, kinase perturbations GEO library
Content: genes that change after a single kinase is perturbed (GEO study)

Genes (298):
1110006O24Rik, 130004C03, 1700008F19Rik, 1700012D01Rik, Cfap161, Slc6a21, 1700080N15Rik, Sertad4b, 1700086P04Rik, Chct1, 1810010H24Rik, Tcim, 2010320M18Rik, 2210408I21Rik, 2310015D24Rik, 2310065F04Rik, 2610206C17Rik, 2900019E01Rik, 2900042A17Rik, 2900057C01Rik, 4632428C04Rik, 4833414E09Rik, 4833428L15Rik, 4930408K08Rik, 4930461C15Rik,
4930481B07Rik, Lypd9, 4930567K12Rik, 4930570G19Rik, 5033418A18Rik, 5430414B12Rik, 5830411K21RIK, 5930433N17Rik, 6030407O03Rik, 6030427F01Rik, 6030445D17Rik, 6430590A07Rik, 6820402I19Rik, 9230114K14Rik, 9430015G10Rik, 9430065F17Rik, 9530006C21Rik, 9530051E23Rik, 9530086O07Rik, Snapc1, 9930012K11Rik, Airim, A130004G07RIK, A230057D06Rik, A330075M08Rik,
A430061O12Rik, A430081F14RIK, A430102J17Rik, A630057N01Rik, A930018M24Rik, Abca8a, Abca9, Abcc2, Acad11, Adra1b, Adss1, AI662501, Akap1, Aldh1a2, Amy1, Ang2, Aox1, Ap4s1, Arrdc4, Asb18, Aspa, Atp5f1e, AU022331, AW555355, Spx,
B430203I24Rik, BB070754, BC037034, BC065403, Bcl2, Bmper, Btg2, C030013C21Rik, C030014I23Rik, C79242, Catsper3, Cbr4, Ccdc85b, Ccl8, Ccn3, Cd46, Cebpd, Cep250, Cers3, Ces1d, Cimip2a, Col11a2, Col17a1, Col4a2, Col5a3,
Cp, Ctsk, Ctxn3, Cyp26b1, Cyp2f2, Cyp2j9, D12Ertd123e, D130023J23RIK, D17Ertd191e, D330013E07Rik, D430030G11Rik, D930017J03Rik, Dach2, Daglb, Dapk3, Dkk2, Dnajc12, E130107B13Rik, Ear12, Eci3, Efna4, Egfl6, Egr1, Egr2, Eif2s3y,
Elfn1, Eno1, Ern2, Evi5l, F8, Fam162a, Fap, Fbxo16, Fos, Foxc1, Fyb1, Gjb5, Gm10330, Speer4a2, Gm10700, Gm10796, Gm14137, Gm15535, Elobl, Gm15708, Gm17501, Gm19589, Gm19723, Gm1976, GM19824,
Gm20274, Gm20611, Gm2381, GM2397, Ndufb1, Angptl8, Gm9878, Gng11, Gpr155, Gstt1, Hapln4, Has2, Hcn1, Hdac8, Hdhd3, Hint2, Hoxaas2, Hoxb13, Igsf10, Ihh, Il13ra2, Il1rn, Il33, Il6, Ino80c,
Islr, Itgb4, Jazf1, Kcnk2, Kcns1, Kifc5b, Klhl23, Klk1b27, Klk1b7-ps, Klra18, Krt10, Krtap9-3, Lcn2, Lilrb4a, Lipk, Lmln, Lmo4, LOC100503146, LOC100503244, LOC102636257, Lpar4, Lrfn4, Lrrc75b, Lsp1, Ltk,
Lum, Mageh1, Map3k6, Megf10, Mgp, Mgst2, Mustn1, Myl6b, Nap1l2, Ndc80, Neu2, Nfe2, Nog, Npm3-ps1, Ear2, Nucb2, Ocstamp, Or13c7b, Olr1, Opcml, P4ha3, Pappa2, Pcdh1, Peg10, Pih1d2,
Pik3cb, Pla2g7, Porcn, Ppp1r35, Ppp1r3a, Ppp1r3b, Prelp, Prickle2, Prr3, Ptpn3, Rab26os, Rbmy, Rbp1, Rgs4, Rhoj, Rnase10, Rnf150, Rnf19b, Rsl24d1, Rwdd2a, S100a13, Samd12, Saxo6, Sbds, Scg3,
Scn7a, Septin9, Serpina3g, Serpinb1a, Sertad4, Slc37a2, Slpi, Smc2os, Snapc5, Snhg12, Sox8, Sparcl1, Spin2c, Spp1, Spred3, Srl, St6galnac2, Sting1, Stx4a, Sult2a2, Sycp2, Tcea3, Tek, Tep1, Tex11,
Thy1, Timm8b, Timp1, Tll1, Tmsb15a, Tnp2, Trav17, Trhde, Trim68, Triobp, Trmt5, Tsacc, Tslp, Tsx, Ube2ql1, Vrtn, Wdr27, Wfdc18, Wnt10b, Zfp786, Zfp938, Zfy2, Znhit3
